# LJP007 PC3 24H-AT7867-10

Organism: Homo sapiens
Source: Enrichr library LINCS L1000 Chem Pert
Set type: genes differentially expressed after treatment with a drug or compound
Resource: https://clue.io/

Up-regulated or higher (41):
- AHNAK2 (AHNAK nucleoprotein 2)
- ANXA4 (annexin A4)
- ANXA9 (annexin A9)
- AOX1 (aldehyde oxidase 1)
- APOD (apolipoprotein D)
- ARHGAP29 (Rho GTPase activating protein 29)
- CD36 (CD36 molecule (CD36 blood group))
- CDC42EP3 (CDC42 effector protein 3)
- CFB (complement factor B)
- CHGB (chromogranin B)
- CXCL10 (C-X-C motif chemokine ligand 10)
- DIPK1A (divergent protein kinase domain 1A)
- DKK3 (dickkopf Wnt signaling pathway inhibitor 3)
- DNAJC6 (DnaJ heat shock protein family (Hsp40) member C6)
- EPAS1 (endothelial PAS domain protein 1)
- ERLIN2 (ER lipid raft associated 2)
- FHL1 (four and a half LIM domains 1)
- FNTA (farnesyltransferase, CAAX box, subunit alpha)
- IFITM1 (interferon induced transmembrane protein 1)
- L1CAM (L1 cell adhesion molecule)
- MAP2K5 (mitogen-activated protein kinase kinase 5)
- MICAL2 (microtubule associated monooxygenase, calponin and LIM domain containing 2)
- NEFH (neurofilament heavy chain)
- PDCD4 (programmed cell death 4)
- PLAC8 (placenta associated 8)
- PLCL1 (phospholipase C like 1 (inactive))
- PRKACB (protein kinase cAMP-activated catalytic subunit beta)
- PTGDS (prostaglandin D2 synthase)
- RGS5 (regulator of G protein signaling 5)
- SEMA3C (semaphorin 3C)
- SEPTIN2 (septin 2)
- SNAP25 (synaptosome associated protein 25)
- SQOR (sulfide quinone oxidoreductase)
- SSBP2 (single stranded DNA binding protein 2)
- STMN2 (stathmin 2)
- TMEM230 (transmembrane protein 230)
- TP53 (tumor protein p53)
- TRIM22 (tripartite motif containing 22)
- TXNIP (thioredoxin interacting protein)
- VSNL1 (visinin like 1)
- ZFP36L2 (ZFP36 like 2 zinc finger CCCH-type)

Down-regulated or lower (20):
PODXL, KIF20A, CYBA, RRM2, CSRP2, ARPP19, TBL1X, ALDOA, PTCH1, NETO2, TOP2A, BAZ1A, COL5A1, ANKRD36B, ZW10, TMSB15A, LPCAT1, FGFR3, CA12, FABP5
